Organism: Homo sapiens
Source: Harmonizome dataset CMAP Signatures of Differentially Expressed Genes for Small Molecules
Set type: small molecule perturbation
Association: gene-small molecule associations by differential expression of gene following small molecule perturbation
Measurement: gene expression by microarray

Increased expression (100):
- OASL (2'-5'-oligoadenylate synthetase like)
- DUSP5 (dual specificity phosphatase 5)
- BMAL1 (basic helix-loop-helix ARNT like 1)
- LMCD1 (LIM and cysteine rich domains 1)
- CPM (carboxypeptidase M)
- HERPUD1 (homocysteine inducible ER protein with ubiquitin like domain 1)
- ID2 (inhibitor of DNA binding 2)
- MAP2K3 (mitogen-activated protein kinase kinase 3)
- CDKN1A (cyclin dependent kinase inhibitor 1A)
- BAIAP2 (BAR/IMD domain containing adaptor protein 2)
- GPRC5A (G protein-coupled receptor class C group 5 member A)
- CCL20 (C-C motif chemokine ligand 20)
- AHR (aryl hydrocarbon receptor)
- EPPK1 (epiplakin 1)
- DNMT3B (DNA methyltransferase 3 beta)
- ELF3 (E74 like ETS transcription factor 3)
- ASMTL (acetylserotonin O-methyltransferase like)
- DNAJB1 (DnaJ heat shock protein family (Hsp40) member B1)
- IRF6 (interferon regulatory factor 6)
- MMP1 (matrix metallopeptidase 1)
- SQLE (squalene epoxidase)
- CTH (cystathionine gamma-lyase)
- GLRX (glutaredoxin)
- RNF24 (ring finger protein 24)
- RGL1 (ral guanine nucleotide dissociation stimulator like 1)
- CEP76 (centrosomal protein 76)
- DUSP1 (dual specificity phosphatase 1)
- RAI2 (retinoic acid induced 2)
- TBPL1 (TATA-box binding protein like 1)
- PKP2 (plakophilin 2)
- CCN1 (cellular communication network factor 1)
- DUSP10 (dual specificity phosphatase 10)
- PLK2 (polo like kinase 2)
- EFNB2 (ephrin B2)
- FLRT3 (fibronectin leucine rich transmembrane protein 3)
- SLC30A1 (solute carrier family 30 member 1)
- PRKAR2B (protein kinase cAMP-dependent type II regulatory subunit beta)
- RAB11FIP1 (RAB11 family interacting protein 1)
- PTGER4 (prostaglandin E receptor 4)
- NFIL3 (nuclear factor, interleukin 3 regulated)
- C2CD2L (C2CD2 like)
- RHOB (ras homolog family member B)
- H1-10 (H1.10 linker histone)
- SAT1 (spermidine/spermine N1-acetyltransferase 1)
- CDC42EP3 (CDC42 effector protein 3)
- STK17B (serine/threonine kinase 17b)
- EPHB3 (EPH receptor B3)
- PDGFRA (platelet derived growth factor receptor alpha)
- ZNF217 (zinc finger protein 217)
- INSIG1 (insulin induced gene 1)
- HSPA2 (heat shock protein family A (Hsp70) member 2)
- NEDD4L (NEDD4 like E3 ubiquitin protein ligase)
- WDR19 (WD repeat domain 19)
- ST3GAL5 (ST3 beta-galactoside alpha-2,3-sialyltransferase 5)
- MERTK (MER proto-oncogene, tyrosine kinase)
- IL1RAP (interleukin 1 receptor accessory protein)
- DNAJC6 (DnaJ heat shock protein family (Hsp40) member C6)
- CCN2 (cellular communication network factor 2)
- DHRS2 (dehydrogenase/reductase 2)
- NEAT1 (nuclear paraspeckle assembly transcript 1)
- FABP4 (fatty acid binding protein 4)
- CRISPLD2 (cysteine rich secretory protein LCCL domain containing 2)
- LINC00312 (long independently transcribed non-coding RNA 312)
- AQP3 (aquaporin 3 (Gill blood group))
- RNF19B (ring finger protein 19B)
- ABAT (4-aminobutyrate aminotransferase)
- DYRK3 (dual specificity tyrosine phosphorylation regulated kinase 3)
- ABHD17B (abhydrolase domain containing 17B, depalmitoylase)
- ABCG1 (ATP binding cassette subfamily G member 1)
- ABTB2 (ankyrin repeat and BTB domain containing 2)
- GTF2B (general transcription factor IIB)
- NR4A2 (nuclear receptor subfamily 4 group A member 2)
- CTNS (cystinosin, lysosomal cystine transporter)
- TUFT1 (tuftelin 1)
- PMAIP1 (phorbol-12-myristate-13-acetate-induced protein 1)
- SYNE3 (spectrin repeat containing nuclear envelope family member 3)
- HMGCS1 (3-hydroxy-3-methylglutaryl-CoA synthase 1)
- STC1 (stanniocalcin 1)
- CFAP69 (cilia and flagella associated protein 69)
- ANGPTL4 (angiopoietin like 4)
- PLPPR4 (phospholipid phosphatase related 4)
- PCDH9 (protocadherin 9)
- ID4 (inhibitor of DNA binding 4)
- ADRB2 (adrenoceptor beta 2)
- CXCR4 (C-X-C motif chemokine receptor 4)
- IRS2 (insulin receptor substrate 2)
- DENND3 (DENN domain containing 3)
- TUBB2B (tubulin beta 2B class IIb)
- NEDD9 (neural precursor cell expressed, developmentally down-regulated 9)
- RGS4 (regulator of G protein signaling 4)
- RND1 (Rho family GTPase 1)
- CHN2 (chimerin 2)
- ELOVL4 (ELOVL fatty acid elongase 4)
- LPIN1 (lipin 1)
- BCL6 (BCL6 transcription repressor)
- EGR2 (early growth response 2)
- BAMBI (BMP and activin membrane bound inhibitor)
- MICA (MHC class I polypeptide-related sequence A)
- GNA11 (G protein subunit alpha 11)
- RETREG1 (reticulophagy regulator 1)

Decreased expression (99):
- ACTMAP (actin maturation protease)
- ACTR8 (actin related protein 8)
- ADNP (activity dependent neuroprotector homeobox)
- ARSJ (arylsulfatase family member J)
- ATF1 (activating transcription factor 1)
- BANP (BTG3 associated nuclear protein)
- BCAR3 (BCAR3 adaptor protein, NSP family member)
- BCL7A (BAF chromatin remodeling complex subunit BCL7A)
- BOLA1 (bolA family member 1)
- CARD8 (caspase recruitment domain family member 8)
- CASD1 (CAS1 domain sialic acid O acetyltransferase 1)
- CBR3 (carbonyl reductase 3)
- CCDC51 (coiled-coil domain containing 51)
- CDC7 (cell division cycle 7)
- CLCF1 (cardiotrophin like cytokine factor 1)
- COA7 (cytochrome c oxidase assembly factor 7)
- COIL (coilin)
- CTCF (CCCTC-binding factor)
- CUL1 (cullin 1)
- DEPDC1 (DEP domain containing 1)
- DFFB (DNA fragmentation factor subunit beta)
- DTWD1 (DTW motif tRNA-uridine aminocarboxypropyltransferase 1)
- FAAP24 (FA core complex associated protein 24)
- FAM111A (FAM111 trypsin like peptidase A)
- FOSL1 (FOS like 1, AP-1 transcription factor subunit)
- FOXA1 (forkhead box A1)
- FST (follistatin)
- GBX2 (gastrulation brain homeobox 2)
- GTF2I (general transcription factor IIi)
- HAS2 (hyaluronan synthase 2)
- HMGA2 (high mobility group AT-hook 2)
- HMGXB4 (HMG-box containing 4)
- IFIT2 (interferon induced protein with tetratricopeptide repeats 2)
- IL7R (interleukin 7 receptor)
- INHBB (inhibin subunit beta B)
- IRF9 (interferon regulatory factor 9)
- KAT6B (lysine acetyltransferase 6B)
- KBTBD2 (kelch repeat and BTB domain containing 2)
- KBTBD4 (kelch repeat and BTB domain containing 4)
- KEAP1 (kelch like ECH associated protein 1)
- KMT5B (lysine methyltransferase 5B)
- LIF (LIF interleukin 6 family cytokine)
- LMNB1 (lamin B1)
- LPAR1 (lysophosphatidic acid receptor 1)
- LRIF1 (ligand dependent nuclear receptor interacting factor 1)
- LRRC41 (leucine rich repeat containing 41)
- MEPCE (methylphosphate capping enzyme)
- METTL4 (methyltransferase 4, N6-adenosine)
- METTL8 (methyltransferase 8, tRNA N3-cytidine)
- NHEJ1 (non-homologous end joining factor 1)
- NMI (N-myc and STAT interactor)
- NPM3 (nucleophosmin/nucleoplasmin 3)
- NRIP1 (nuclear receptor interacting protein 1)
- NSD1 (nuclear receptor binding SET domain protein 1)
- NUPR1 (nuclear protein 1, transcriptional regulator)
- P3H4 (prolyl 3-hydroxylase family member 4 (inactive))
- PAGR1 (PAXIP1 associated glutamate rich protein 1)
- PARP2 (poly(ADP-ribose) polymerase 2)
- PEX14 (peroxisomal biogenesis factor 14)
- PGGT1B (protein geranylgeranyltransferase type I subunit beta)
- PLEKHA2 (pleckstrin homology domain containing A2)
- PLK1 (polo like kinase 1)
- PLPP3 (phospholipid phosphatase 3)
- PPRC1 (PPARG related coactivator 1)
- PTPN9 (protein tyrosine phosphatase non-receptor type 9)
- QRICH1 (glutamine rich 1)
- RBM23 (RNA binding motif protein 23)
- RIN2 (Ras and Rab interactor 2)
- RNF146 (ring finger protein 146)
- RPP38 (ribonuclease P/MRP subunit p38)
- SCAF8 (SR-related CTD associated factor 8)
- SCO2 (synthesis of cytochrome C oxidase 2)
- SERPINH1 (serpin family H member 1)
- SETD1B (SET domain containing 1B, histone lysine methyltransferase)
- SFMBT1 (Scm like with four mbt domains 1)
- SLC29A3 (solute carrier family 29 member 3)
- SMAGP (small cell adhesion glycoprotein)
- SRSF4 (serine and arginine rich splicing factor 4)
- SUV39H1 (SUV39H1 histone lysine methyltransferase)
- SYNPO (synaptopodin)
- TACO1 (translational activator of cytochrome c oxidase I)
- TAF15 (TATA-box binding protein associated factor 15)
- TGFB1I1 (transforming growth factor beta 1 induced transcript 1)
- TLCD3A (TLC domain containing 3A)
- TMC5 (transmembrane channel like 5)
- TMEM168 (transmembrane protein 168)
- TRIB3 (tribbles pseudokinase 3)
- TRPM2 (transient receptor potential cation channel subfamily M member 2)
- USP21 (ubiquitin specific peptidase 21)
- VEGFC (vascular endothelial growth factor C)
- XBP1 (X-box binding protein 1)
- ZBTB3 (zinc finger and BTB domain containing 3)
- ZC3H4 (zinc finger CCCH-type containing 4)
- ZC3H7A (zinc finger CCCH-type containing 7A)
- ZCCHC10 (zinc finger CCHC-type containing 10)
- ZNF16 (zinc finger protein 16)
- ZNF165 (zinc finger protein 165)
- ZNF32 (zinc finger protein 32)
- ZNF532 (zinc finger protein 532)

Gene set: trichostatin A-1234
